Hepatitis, Autoimmune C0241910 mouse GSE867 sample 230
Mus musculus, Enrichr library Disease Perturbations from GEO

Study: GSE867
Set type: genes differentially expressed in disease samples or models against controls
Resource: http://www.ncbi.nlm.nih.gov/geo/

Up-regulated or higher (373):
Rnasek, Psmb3, Ddt, Pomp, Ppib, Eif3g, C4a, Mug3-ps, Npm1, Gnmt, F13b, Mrpl51, Ndufb9, Cst3, Rps3a1, Dnaja3, Copa, Rtraf, Ndufc1, Gaa, Rpl10a, Psma7, Hsp90b1, Rplp1, Fdft1,
MARC2, Rps27a, Nherf1, Rrbp1, Orm1, Prm1, Ttr, Apoa4, Rpl7a, Rpl22l1, Serpinc1, Rpsa-ps10, Ndufv2, Hadhb, Apof, Bud31, Dynll1, Rpl8, Selenof, Snap47, Orm2, Psmb6, Gnai3, Hpn, Slc27a2,
Pdhb, Psmb4, Ang, Fxyd1, Serpinf2, Tm7sf2, Ndufb7, Gstk1, Phyh, Sc5d, Apom, Manf, Cyp3a11, Rabac1, Cops6, Rpl7, H2af-ps2, Fads1, Rpl27a-ps4, Morf4l1, Cyp2c67, Cyp8b1, Sec61g, Serping1, Hes6,
Nrp1, Mir686, Rpl36, Fkbp11, Atp5f1e, Ca8, Cyp1a2, Cideb, Rps3, Rps11, Rnf5, Slc37a4, Eif4a2, Mgst1, Rpl21, Apoc2, Ndufs3, Uqcrq, Clec4f, Atox1, Cyp17a1, Cox7a2, Rpl3, H2-Q2, Rps6,
Hmgcs1, Psma4, Eif5, Rplp0, Cpt1a, Erp44, Pcbp1, F10, Ndufa8, Acsl1, Phb2, Pgk1, Etfa, Atp5mj, Gorasp2, Rbm3, Hspa5, Gne, Mdh2, Elovl2, Pnp, Rpl41, Cebpa, Gspt1, Rps16-ps2,
Dscaml1, Mt2, Eif3c, Gm10845, Ldha, Ctsl, Arl6ip1, Comt, Trmt1, Agxt, Higd2a, Lamp2, Lipc, Ndufa9, Azin1, Dhrsx, Eci2, Abcd3, Itih3, Alas1, Dvl1, Egfr, Igf1, LOC100048884, Rpl37a,
Rpl13, Hc, Tst, Fdx1, Cyp4a14, Gm15772, Proc, H3f3a, Timm13, Hspa9, Itih4, Trp53inp2, Igfbp2, Mrpl24, Ifitm3, Apcs, Rps19, Cpn1, Bhmt, Saa-ps, Rack1, Inmt, Trir, Cyc1, Vamp8,
Herpud1, Sem1, Tmed4, Elovl5, Cfi, Slc38a4, Igkc, Rps10, Tspo, Hsd17b4, Msrb1, Rarres2, Prkcsh, Rps2, Srpra, H1f0, Ubxn1, Cyp4a10, Lss, Suclg1, Pck1, C4bp, Gm11353, Chchd10, Thrsp,
Pxmp2, Eif2s3x, Ces1c, Glud1, Hsp90ab1, Hadh, Snrpd2, Scarb1, Uqcrh, Rac1, Rbp4, Uqcr11, Nucleolin, Ptma, Ppia, Ptms, Slc25a39, Mtch2, Gabarap, Saa4, Rpl19, Sec61a1, Rpl27a, LOC100504882, Ndufs2,
Gstt1, Serp1, Slc35b1, Fggy, Rps7, Rps5, Atp5po, H2-Q10, Bckdhb, LOC67527, Timm23, Pzp2, Rbp1, Saa2, Tuba1c, Tpt1, Ybx1, Mcfd2, Inhca, Pemt, Psmd6, Plg, Hmgn1, Elob, Atp5f1c,
Itih1, Alad, Dbi, Rps23, Saraf, Cyp2a12, Atraid, Rpl6, Tuba1b, Dhrs1, Igkv6-23, Selenbp1, Slc25a20, Ca5a, Gstt2, Apoh, Ahsg, Hsd3b5, Cct8, Etfdh, Nsdhl, Sigmar1, Rcl1, Tdo2, Atp6v0c,
C9, Saa3, Fgb, Lifr, Cct7, Zfand6, Rnf149, Sephs2, Cyp7b1, Rab5if, Etfb, Vps28, Csad, Cog6, Txn1, Serpina3n, Rnf10, Uqcrc1, Igfbp4, Aadac, Adk, Tram1, H2-K2, Cyp3a16, Stard10,
Fkbp2, H3c14, Ndufb11, Krtcap2, Uqcrb, Psma2, Tmem97, Nat8f1, Hgd, Cd164, Eci1, Aqp9, Ctsh, Xbp1, Rps15a, Lrpprc, Rpl23a, Sdhc, Rnase4, Cox5b, Arf1, Slc27a5, Tat, Apoc4, Eef2,
Lgals9, Rps18-ps6, Lpin1, Hagh, Hint1, Gapdh, Mrpl52, Samm50, Tpi1, Msmo1, Por, Ppdpf, Rpl28, Errfi1, Idi1, Adh5, Txndc5, Fdps, Ech1, Tff3, Sdc4, Cfh, Rps26, Sdhd, Afm,
Mt1, Ndufb10, Upp2, Ubb, Itih2, Cyp2d10, Akr1c13, Vtn, Ndufa11, Psmd4, Rpl10, Mug1, Lrg1, Gas5, Vkorc1, Gps1, Tmem208, Slc25a15, Agt, Cyp2c39, Lcat, Slc10a1, Serpinf1

Down-regulated or lower (227):
Mbl2, Rtn4, Aox1, Serpina12, Lgals1, Id2, Ugt2b5, C3, Serpina1e, Cyp4v3, Ctss, Mmut, Mpeg1, Mia2, Cyb5a, Rdh11, Tkt, Lst1, Fmo1, Snx9, Gsta3, Cryz, Cd5l, Tex261, Fabp1,
Rgn, Ethe1, Abcc3, Rps28, Tomm7, Bhmt2, Qdpr, Gclc, B2m, Arl5a, Lonp2, Hamp, Serpina1c, Ftl1-ps2, Cd1d1, Serpina1a, Aass, Ndfip1, Dstn, Hif1a, Hpx, Acly, Arg1, Glrx3, Itm2b,
Alb, Nr1i3, Cmbl, Cdo1, Cyp2d26, Jund, Cyp2a5, Zfp36l1, Hrg, AW112010, Hbb-b1, Bag3, Hsd3b7, Abcc6, Fbp1, Tfpi2, Prlr, Aldh2, Apob, Ugt1a10, Tmsb4x, Ces1d, H2-K1, Chd4, Dap,
Mup4, Azgp1, Cyp2b13, Akr1a1, Oat, Hba-a2, Marchf6, Creg1, Dnaaf10, Pigr, Igtp, Ptp4a1, Mup5, Apoc1, Ca3, Nfkbia, Sult3a1, Zbtb20, Erdr1x, Keg1, Abcg2, Lyz2, Mug2, Psmb8, Gck,
Gstm1, Slc25a25, Lamp1, Aldob, Ly6e, Cstb, Aldh9a1, Ube2r2, Hebp1, Psen2, Tmem176a, Apoa1, Gstp1, Gbp3, Aqp8, S100a10, Cyb5b, Dcn, Lbp, Gng5, Kdelr1, Serpina3c, Hk1, F7, Epn1,
Sult2a2, Rida, Plk3, Cd59a, Acaa1b, Rps27rt, Ndufb5, Mup1, Cd47, Sardh, Dio1, Hba-a1, Reep6, Hsd11b1, Igfbp1, Serpina1b, Fabp5, Gdpd3, Aldh1a7, Ambp, Tgtp1, Mxd4, Laptm5, Rnf11, Elovl6,
Gc, Pgrmc1, Pcdha12, Pdcd4, Tmem205, Rpl37, Ephx1, Ubd, Hao2, Hbb-b2, Ugp2, Impa1, Cox6a1, Man2a1, C1qc, Gpam, Tmem176b, Hsd17b10, Tyrobp, Ubc, Gnai2, Me1, Cyp2e1, Atp5mk, Akr7a5,
Ormdl3, Plin2, Ly6a, Tubb3, Rpl5, Marco, Aldh1a1, Tcn2, Fth1, Adipor2, Prodh2, Slc22a1, Xdh, Cyp26a1, Uqcrc2, Otc, Cp, Cmtm8, Cyp2b9, Clta, Gsta2, Slc25a47, GM19491, Amy1, Serpina6,
Psma6, Esd, Mup3, C2cd2, Arpc2, Cox6c, Acaa1a, Wfdc21, Fmo3, Iyd, Acaa2, Ndufab1, Nfe2l2, Fmc1, F2, Gstm6, Park7, Fasn, Apoe, Gstm3, Cxcl13, Cyp2d12, Raet1a, Gsk3a, Cxcl1,
Atp5c1-ps, Ces1g
